Organism: Homo sapiens
Source: Enrichr library LINCS L1000 Chem Pert
Set type: genes differentially expressed after treatment with a drug or compound
Resource: https://clue.io/

Up-regulated or higher (49):
ABCG1 AGR2 CA12 CA2 CD44 CDKN2A CEACAM6 CLIC5 CNN3 CPM CSRP2 DNAJC12 DST EEF1A2 EFNB2 FEZ2 FGFR3 GJA1 GRB14 HEPH IGL LTBP1 MAGEA3 MAGEA6 MTCL1
MYO6 NEBL NT5E PDE4B PIEZO2 PIR PLA1A PLEKHA5 PLS1 PON2 POSTN PRAME RCAN1 RGS1 S100P SCGB2A1 SERPINE2 SLC26A2 SLC39A8 SPR TCF4 TNS1 TSPAN13 XK

Down-regulated or lower (29):
- AKR1B10 (aldo-keto reductase family 1 member B10)
- ANPEP (alanyl aminopeptidase, membrane)
- AURKB (aurora kinase B)
- CCNE2 (cyclin E2)
- CDC25B (cell division cycle 25B)
- CEBPB (CCAAT enhancer binding protein beta)
- CEMIP (cell migration inducing hyaluronidase 1)
- CITED2 (Cbp/p300 interacting transactivator with ED-rich tail 2)
- CLEC2B (C-type lectin domain family 2 member B)
- CMAHP (cytidine monophospho-N-acetylneuraminic acid hydroxylase, pseudogene)
- CSRP1 (cysteine and glycine rich protein 1)
- DPYD (dihydropyrimidine dehydrogenase)
- EIF5 (eukaryotic translation initiation factor 5)
- FGL2 (fibrinogen like 2)
- HMOX1 (heme oxygenase 1)
- HOMER3 (homer scaffold protein 3)
- HSPA8 (heat shock protein family A (Hsp70) member 8)
- IFITM1 (interferon induced transmembrane protein 1)
- IFITM3 (interferon induced transmembrane protein 3)
- LPAR6 (lysophosphatidic acid receptor 6)
- MYC (MYC proto-oncogene, bHLH transcription factor)
- NIBAN1 (niban apoptosis regulator 1)
- PGAM1 (phosphoglycerate mutase 1)
- S100A2 (S100 calcium binding protein A2)
- SLC16A3 (solute carrier family 16 member 3)
- ZFPM2 (zinc finger protein, FOG family member 2)
- ZIC1 (Zic family zinc finger 1)
- ZNF232 (zinc finger protein 232)
- ZNF586 (zinc finger protein 586)

Gene set: LJP006 LNCAP 3H-PHA-793887-0.37
